Organism: Homo sapiens
Source: Harmonizome dataset NIBR DRUG-seq U2OS MoA Box Gene Expression Profiles
Set type: drug perturbation
Association: gene-drug perturbation associations by differential expression of gene following drug perturbation
Measurement: gene expression by RNA-seq

Increased expression (2):
- FDFT1 (farnesyl-diphosphate farnesyltransferase 1)
- SCD (stearoyl-CoA desaturase)

Gene set: AW-14-3219_10uM
Dose=10uM, 8-Chloro-5-methyl-11-(piperazin-1-yl)-5H-dibenzo[b,e][1,4]diazepine, Dopamine D2 Agonists;Muscarinic M1 Agonists targeting CHRM1, DRD2 (Novartis, 11186453)
Link: https://pubchem.ncbi.nlm.nih.gov/compound/11186453
